# SB 699551

Organism: Homo sapiens
Source: Enrichr library Proteomics Drug Atlas 2023
Set type: proteins whose abundance changes after treatment with a compound
Resource: https://www.nature.com/articles/s41587-022-01539-0

Up-regulated or higher (148):
AAGAB ABHD2 ABHD3 ACACA ACACB ACAT2 ACD ACLY ACSS2 ACVR1B AK6 APLP2 APOB APP ARHGEF35 ARL2BP ARMCX5 ATG3 B4GALT5 BAG3 BIRC5 BLOC1S4 C1QBP CALCOCO2 CALU
CD2BP2 CDC34 CEP55 CLNS1A CNPY2 CYBA CYP51A1 DHCR24 DHCR7 DR1 EEF1B2 ERG28 FADS1 FASN FDFT1 FDPS FDX1 FGFBP1 FGFR4 GINM1 GINS3 GINS4 GJB3 GTSF1 HGFAC
HMGCR HMGCS1 HPCAL1 HPCAL4 HSD17B7 HSPA8 IDI1 IFNGR1 IGBP1 IKBKG INPP5J ITM2B ITM2C JMJD8 LAPTM4A LDLR LPIN1 LSS MAGEA2 MAP1LC3B2 MDM4 MED8 MICA MSMO1 MVK
MYRF NAP1L1 NAP1L4 NASP NBR1 NCOA4 NDFIP1 NES NEU1 NPC2 NPM3 NUTF2 OSTF1 PAH PAIP2 PALM3 PANK3 PCSK9 PIP PPP1R13B PPP1R2 PPP3R1 PSME1 PTMA PTMS
RCN1 RCN2 RNF149 RTN4R RWDD1 S100A11 S100A4 SBNO2 SC5D SCD SKA3 SLC20A1 SLC38A2 SOD1 SPINT2 SQLE SQSTM1 SREBF2 STAM STARD5 STMN1 STMN2 STMN3 SUFU SYAP1
TACC3 TAGLN2 TAX1BP1 TC2N TIMM13 TMEM135 TMEM200A TMEM59 TNFRSF10D TNFRSF21 TPM2 TPM4 TSLIG1 TSR2 TYRO3 UBE2C UBE2D3 UBE2H UBE2R2 ZNF428 ZNF503 ZNRD2 ZWINT

Down-regulated or lower (150):
- AASDH (aminoadipate-semialdehyde dehydrogenase)
- ACAD8 (acyl-CoA dehydrogenase family member 8)
- ACAP3 (ArfGAP with coiled-coil, ankyrin repeat and PH domains 3)
- ALDH1L1 (aldehyde dehydrogenase 1 family member L1)
- ALDH1L2 (aldehyde dehydrogenase 1 family member L2)
- ALDOB (aldolase, fructose-bisphosphate B)
- ALG6 (ALG6 alpha-1,3-glucosyltransferase)
- ASAH1 (N-acylsphingosine amidohydrolase 1)
- BCL6 (BCL6 transcription repressor)
- BHMT (betaine--homocysteine S-methyltransferase)
- BICRA (BRD4 interacting chromatin remodeling complex associated protein)
- BRD3 (bromodomain containing 3)
- C1QTNF3 (C1q and TNF related 3)
- C2CD2L (C2CD2 like)
- CABLES1 (Cdk5 and Abl enzyme substrate 1)
- CD22 (CD22 molecule)
- CERS2 (ceramide synthase 2)
- CKM (creatine kinase, M-type)
- CLCN3 (Cl-/H+ antiporter 3)
- CLK4 (CDC like kinase 4)
- CLN5 (CLN5 lysosomal BMP synthase)
- COL14A1 (collagen type XIV alpha 1 chain)
- COL1A1 (collagen type I alpha 1 chain)
- COQ2 (coenzyme Q2, polyprenyltransferase)
- CPN1 (carboxypeptidase N subunit 1)
- CRIPT (CXXC repeat containing interactor of PDZ3 domain)
- CTDNEP1 (CTD nuclear envelope phosphatase 1)
- CYP24A1 (cytochrome P450 family 24 subfamily A member 1)
- DAP (death associated protein)
- DCAF5 (DDB1 and CUL4 associated factor 5)
- DCUN1D5 (defective in cullin neddylation 1 domain containing 5)
- DMAC2L (distal membrane arm assembly component 2 like)
- DPY19L2 (dpy-19 like 2)
- EEF1AKMT2 (EEF1A lysine methyltransferase 2)
- ENTPD2 (ectonucleoside triphosphate diphosphohydrolase 2)
- EPG5 (ectopic P-granules 5 autophagy tethering factor)
- F13A1 (coagulation factor XIII A chain)
- FAM120C (family with sequence similarity 120 member C)
- FASTK (Fas activated serine/threonine kinase)
- FBXL4 (F-box and leucine rich repeat protein 4)
- FBXW2 (F-box and WD repeat domain containing 2)
- FCF1 (FCF1 rRNA-processing protein)
- FGA (fibrinogen alpha chain)
- FOSB (FosB proto-oncogene, AP-1 transcription factor subunit)
- GAB1 (GRB2 associated binding protein 1)
- GDAP1 (ganglioside induced differentiation associated protein 1)
- GDF15 (growth differentiation factor 15)
- GMPR (guanosine monophosphate reductase)
- H2AZ1 (H2A.Z variant histone 1)
- HBA1 (hemoglobin subunit alpha 1)
- HECW2 (HECT, C2 and WW domain containing E3 ubiquitin protein ligase 2)
- HIVEP2 (HIVEP zinc finger 2)
- HMGN3 (high mobility group nucleosomal binding domain 3)
- HYKK (hydroxylysine kinase)
- ICAM5 (intercellular adhesion molecule 5)
- IFT74 (intraflagellar transport 74)
- KMT2B (lysine methyltransferase 2B)
- LIPT1 (lipoyltransferase 1)
- LMF2 (lipase maturation factor 2)
- LPGAT1 (lysophosphatidylglycerol acyltransferase 1)
- LTBR (lymphotoxin beta receptor)
- MARCKS (myristoylated alanine rich protein kinase C substrate)
- MARCKSL1 (MARCKS like 1)
- MCFD2 (multiple coagulation factor deficiency 2, ER cargo receptor complex subunit)
- MCOLN1 (mucolipin TRP cation channel 1)
- MDK (midkine)
- MIGA2 (mitoguardin 2)
- MLH3 (mutL homolog 3)
- MLYCD (malonyl-CoA decarboxylase)
- MRC2 (mannose receptor C-type 2)
- MRPL33 (mitochondrial ribosomal protein L33)
- MRPL57 (mitochondrial ribosomal protein L57)
- MT1X (metallothionein 1X)
- MYO3A (myosin IIIA)
- NAAA (N-acylethanolamine acid amidase)
- NADSYN1 (NAD synthetase 1)
- NIF3L1 (NGG1 interacting factor 3 like 1)
- NIPA1 (NIPA magnesium transporter 1)
- NIPA2 (NIPA magnesium transporter 2)
- NR4A2 (nuclear receptor subfamily 4 group A member 2)
- PARVA (parvin alpha)
- PDCD4 (programmed cell death 4)
- PDSS1 (decaprenyl diphosphate synthase subunit 1)
- PER2 (period circadian regulator 2)
- PIGU (phosphatidylinositol glycan anchor biosynthesis class U)
- PIGW (phosphatidylinositol glycan anchor biosynthesis class W)
- PLEC (plectin)
- PLEK (pleckstrin)
- PLIN2 (perilipin 2)
- PLSCR1 (phospholipid scramblase 1)
- PON3 (paraoxonase 3)
- PPIE (peptidylprolyl isomerase E)
- PPP1R12B (protein phosphatase 1 regulatory subunit 12B)
- PPT1 (palmitoyl-protein thioesterase 1)
- PRAF2 (PRA1 domain family member 2)
- PTDSS1 (phosphatidylserine synthase 1)
- RABAC1 (Rab acceptor 1)
- RALGAPA2 (Ral GTPase activating protein catalytic subunit alpha 2)
- RASAL1 (RAS protein activator like 1)
- RCBTB1 (RCC1 and BTB domain containing protein 1)
- RGL3 (ral guanine nucleotide dissociation stimulator like 3)
- RGS19 (regulator of G protein signaling 19)
- RPGR (retinitis pigmentosa GTPase regulator)
- RPS29 (ribosomal protein S29)
- RXRG (retinoid X receptor gamma)
- SDHAF4 (succinate dehydrogenase complex assembly factor 4)
- SEMA3B (semaphorin 3B)
- SESN2 (sestrin 2)
- SGPP1 (sphingosine-1-phosphate phosphatase 1)
- SLC35C1 (solute carrier family 35 member C1)
- SLC35E1 (solute carrier family 35 member E1)
- SLC38A7 (solute carrier family 38 member 7)
- SLC39A7 (solute carrier family 39 member 7)
- SLC4A3 (solute carrier family 4 member 3)
- SLC75A1 (solute carrier family 75 member 1)
- SLC7A2 (solute carrier family 7 member 2)
- SMPD2 (sphingomyelin phosphodiesterase 2)
- SNX25 (sorting nexin 25)
- SOCS2 (suppressor of cytokine signaling 2)
- SPATA2L (spermatogenesis associated 2 like)
- SPHK2 (sphingosine kinase 2)
- SSR3 (signal sequence receptor subunit 3)
- SURF1 (SURF1 cytochrome c oxidase assembly factor)
- SUV39H2 (SUV39H2 histone lysine methyltransferase)
- SYPL1 (synaptophysin like 1)
- TANGO2 (transport and golgi organization 2 homolog)
- TAPT1 (transmembrane anterior posterior transformation 1)
- TGFB1I1 (transforming growth factor beta 1 induced transcript 1)
- THBS1 (thrombospondin 1)
- TLCD4 (TLC domain containing 4)
- TMEM101 (transmembrane protein 101)
- TMEM219 (transmembrane protein 219)
- TMEM222 (transmembrane protein 222)
- TOMM7 (translocase of outer mitochondrial membrane 7)
- TOR2A (torsin family 2 member A)
- TP53 (tumor protein p53)
- TSPAN4 (tetraspanin 4)
- UROS (uroporphyrinogen III synthase)
- USP48 (ubiquitin specific peptidase 48)
- VMA21 (vacuolar ATPase assembly factor VMA21)
- XPR1 (xenotropic and polytropic retrovirus receptor 1)
- YIF1B (Yip1 interacting factor homolog B, membrane trafficking protein)
- ZBTB44 (zinc finger and BTB domain containing 44)
- ZC3HAV1L (ZC3HAV1 like)
- ZFP36 (ZFP36 zinc finger CCCH-type)
- ZMAT3 (zinc finger matrin-type 3)
- ZNF317 (zinc finger protein 317)
- ZNF524 (zinc finger protein 524)
- ZNF692 (zinc finger protein 692)
- ZXDB (zinc finger X-linked duplicated B)
